# Rapamycin-60 mg/kg in CMC-Rat-Kidney-3d

Organism: Rattus norvegicus
Source: Enrichr library DrugMatrix
Set type: genes differentially expressed in rat or human cells and tissues after a compound
Resource: https://ntp.niehs.nih.gov/drugmatrix/

Up-regulated or higher (321):
Ybx3, Rbis, Selenoh, Rpl13a, Lsm5, Junb, Vps51, Nrep, Agpat1, Bex3, Vim, Exosc4, Atp1b1, Egr2, Slc22a12, Ctsf, Tpt1, Mmp14, Cela1, Rack1, Nlgn2, Chrac1, Fbln5, Vamp5, Laptm4b,
Rap1gap, C5h1orf210, Slc25a30, Ccn2, Snrpel1, Rpl10, Ndufv2, Mmp2, Smim7, Nid2, Fos, Txnip, Rps11, Tbca, Cdh1, Ier2, Cope, Atf3, LOC100125365, Cnn3, Slc25a4, Selenow, LOC103690178, Gchfr, Vegfa,
Ubald1, Gdi2, Rnf7, Ing4, Id1, St3gal5, Psmc2, Hypk, Psmb7, Akr7a3, Fcgrt, Flna, Prp2, Rhoc, Timm13, Aspg, Calm3, Rpsa, Scn4a, Cebpd, Eif4a1, Atp5mc1, Aadat, Sostdc1, Fahd2a,
Mfn2, Asic3, Klf4, Mcm3ap, Gucy1b2, Slc22a1, Trak1, Inhbe, Rps10, Cd99l2, Vps25, Tpm2, Dcn, Cib1, Fgf9, Mrps33, Rps3a, Rnpep, Psmb3, Ndufb11, Atp5mf, Itpa, Rab17, Pfdn1, Macroh2a1,
Ndufa10l1, Usp33, Cops9, Pebp1, Pld2, Dusp5, Sctr, Kank1, Psme1, G0s2, Timm23, Zfp36, Rarres2, Rgs2, Wls, Gstp1, Washc3, Eef1b2, Eef2, Nedd8, Upb1, Jun, Mif, Park7, Mrpl16,
Macrod1, Eif3h, Nsa2, Paxx, Tyrobp, Smagp, Rps19, Rps8, Txn1, Popdc2, Abcb6, Haao, Tfrc, Tgoln2, Decr1, Dph3, Cldn3, Wdr11, Tmem134, Enpep, Id3, Pfdn5, Tspan3, Gclc, Cmpk1,
Nptxr, Lamp1, Gadd45a, Urod, Dram2, Capn15, Anxa1, H1f0, Mdh2, Cdo1, Wfdc2, RGD1561181, Ppp1r1b, Adnp, Agrn, Mgat1, Arl2bp, Fbxw5, Hspbp1, Sult1a1, Pnrc1, Diaph1, Cfap20, LOC302085, Ninj1,
Calm2, Rab29, Rps15, Gpx3, Ethe1, Hrg, Rnaset2, Prdx2, Itm2c, Depp1, Tns1, Sod1, Zfp36l1, Gnmt, Rps17, Bola1, Coprs, Zfp36l2, Cryab, Slc25a25, RGD1564906, Nme1, Dlg1, Cdv3l1, Tagln,
Osgin1, Ddit4l, Cox14, Fam98a, Ppp2ca, Hif1a, Ppfia4, Rps20, Ankrd13c, Churc1, Use1, Tff3, Nfe2l2, Tmed7, Mrps5, Mrpl43, Ankmy2, Id2, Med25, Ccl6, Cx3cl1, Cyb5a, Luc7l2, Yrdc, Gsta2,
Irf2bpl, HIST1H4B, Glod5, Rpl39, Acss2, Cdc50b, Nherf1, Camk2n1, Gss, Atp6v1f, Cisd1, Ltap1, Cpa3, Dusp2, Cryz, Tagln2, Akr1b1, Dlc1, Btg2, Klc4, Grpel1, Cfl1, Inmt, Klk1b3, Hmga2,
Eif5, Ubl3, Son, Tacr1, Acy1, Pck1, Abhd14a, Rbp1, Dus1l, Tnfsf12, Glul, Cog2, Cndp1, Cdipt, Acp2, Grm7, Slc31a2, C18h18orf32, Osbpl9, Uqcrh, Stx5, Pgcka1, Psma6, S100a16, Selenof,
Mpdu1, Cox19, Echdc2, Tprg1l, Khk, Odc1, Tmem252, Ndufa3, Zfp219, Lyplal1, Atp5mc2, Pcolce, Tmem50a, Bbs2, Rps6, Tmem256, Rps5, Adora3, Gle1, Trappc2, Ppp1r1a, Gem, Bckdhb, Stard10, B3GNT1,
Ssr2, Ezr, Gamt, Clns1a, Lgalsl, Dusp11, Tarbp2, Pecr, Sertad1, Tmed9, Fbxo9, Erlin1, Hnrnpm, Usp3, Ctsl, Dnajc15, Pbld1, Cops4, Rpl12, Klf6, Nudt16l1

Down-regulated or lower (279):
Psma1, Nlrp6, Acaa2, Gk, Anpep, Acp5, Adss2, Ccdc59, Mpc1, Ran, Ndufb10, Bri3, Slc25a10, Palm2akap2, Wsb2, Psph, Lrp2, Comt, Ak3, Slc3a2, Rab5if, Cdc42, Slc19a1, Glb1, Pts,
Taldo1, Rnf10, Suclg1, Cltrn, Rpl23, Pttg1ip, Plpbp, Htra1, Kiaa1191, Pnp, Mtch2, Slc6a8, Atp5f1d, Slc25a36, Ppfibp1, Lrpprc, Dnajb6, Ldhb, Igfbp5, Atp6v1h, Ccng1, Slc22a18, Dgkg, Gatm, Fahd1,
Ip6k1, Prdx1, Clta, Atp5mc3, Nedd4l, Mrps12, Eif4g2, Sult1c2a, Rexo2, Sdhb, Ahcy, Tubb4b, Fxyd2, Echs1, Akr1a1, Nnt, Uso1, Pcca, Kgd4, Vdac2, Snn, Kcna2, Plekhb2, Chd1l, Pgrmc1,
Psmd11, Atp1b3, Cxxc5, Tmem9b, Isoc2b, P4hb, Prkar2a, Lias, Atp5f1a, Mrpl18, Ctsh, Sltm, Apoo, Anapc2, Dpp7, G6pc1, Epcam, Dusp3, Hnmt, Sptbn1, Selenbp1, Eps8, Slc38a2, Slc27a2, Spp1,
Gsta3, Ptcd3, Cubn, Uqcrc2, Nit1, Clybl, Dlat, Lyz2, Pacsin2, Sparc, Fmo3, Esd, Acox1, Espn, Nop10, Anxa5, Ndufs7, Hspa5, Rab11b, Dhtkd1, Serp1, Cox5a, Coa5, Gstt3, Plau,
Umod, Ddc, Mrps9, Ube2z, Samm50, Snw1, Sdcbp, Galnt11, Selenop, Fmo1, Bckdk, Prph, Acsm2, Eci3, Sat2, Defb1, Vps29, Ptgds, Apoe, Mesd, Ctnnbl1, Tmem126a, Crtap, Hnrnpa1, Puf60,
Sdhd, UGT1A6, Mrps16, Chpt1, Rida, Cth, Tmed2, Thap4, Iah1, Mtarc2, Pgm2, Cd63, Atp6v1a, Ctbp1, Jade1, Gfm1, Aldh6a1, Mag, C1qbp, Idh3g, Ufsp2, Snx5, Ptprj, Atp5pb, Uap1l1,
Acsl3, Ndufaf8, Chchd3, Eif5b-ps1, Slc4a4, Slc3a1, Tardbp, Dnpep, Etfb, Prodh2, Pgk1, Cycs, Rpl6, Cmbl, Egf, Tst, Spp2, Msmo1, Sert1, Ppp1cc, Nit2, Atp6ap2, Ggh, Ccdc47, Abhd17c,
Snx6, Pcbp1, Aspa, Canx, Guk1, Stard7, Nudt4, Atp5f1c, S100b, Fuca1, Cbs, Dcxr, Marchf6, Tsc22d1, Cyp2e1, Ephx2, Calb1, Tpcn1, Smpd1, Zfp354a, Degs1, Hnrnpf, Cox7b, Rnf5, Atp6v0e2,
Anapc5, Wdfy1, Fth1, Mat2b, Dctn5, Cdhr5, Cpd, Fam120a, Immt, Eif2s2, Ppp2r1b, Micos10, Lrpap1, Fads1, Grhpr, Lypla1, Klf15, RT1-Da, Tnni3, Ren, Orai1, Copb2, Aifm1, Btf3, Hexa,
Tmbim6, Ddx6, Pdia3, Srsf5, Dstn, Atrnl1, Hibadh, Vdac3, Atp6v1c1, Dmgdh, Atp2b1, Bkgd, Pccb, Ndrg1, Cxcl12, Fbp1, Dek, Hao2, Slc25a3, Acadm, Mrfap1, Ca2, Pah, Cotl1, Copa,
Dio1, Lamp2, Retsat, Thnsl2
